# MYC KD HUMAN GSE5823 CREEDSID GENE 137 DOWN

Organism: Homo sapiens
Source: ChEA3 benchmark signatures
Content: genes that go down after a single transcription factor is knocked out, knocked down or overexpressed (GEO study)

Genes (221):
ANKRD10 NDUFA8 LIMA1 LRFN3 NOP10 NOD1 SYNE4 JPT2 SYT3 L3MBTL2 NPY1R SCARF1 SGCE SH3RF3 ZNF117 FGF6 MAP4 MYO1E ZNF319 DUS3L FAM78A UROS DDRGK1 TBC1D16 ARL13B
SLC35A4 LGALS13 CARD8 NT5C3B SLC30A2 MED30 WNK4 LILRA4 MLNR TRABD RMI1 UTP3 AMOTL1 WDPCP BTN2A1 ASCL3 RCC2 TRMT112 PRKG1 S100A3 TENT2 ZNF354C HSD17B6 ZDHHC5 ATR
DERL1 AZGP1P1 EXTL2 GPR45 NF2 SAA2 FOXO3 LRAT TMEM128 ASH2L INHA CYP7B1 SMYD5 NAA10 LEFTY2 DANCR RAB11FIP4 LAMTOR2 PRSS1 REG3A PRR19 TMT1A RRAGB S100A4 HSPB8
FXYD6 VWA8 TAF1 ARNT ARB2A WDR87 CCKAR LRP6 RAB11A PEX3 VAC14 GAPDHS RUBCNL ENOPH1 LSM14B MIOX NPEPPS CEBPB DNAJC22 GORAB LINC01393 IRF2BPL NPDC1 UBC CD81
HLA-DOA RFPL2 PHACTR2 BCCIP NACA2 HOXA9 F2RL2 PPP4R4 SSR4P1 POC1B SRRT TBX1 RBX1 PIP4P2 RRP7A BOLA1 CDIP1 KLK15 R3HDM1 GASK1A KLHL23 POLR3GL CA4 SLC30A1 CFAP45
GTF2I TEX19 IFI27L2 PRR3 COXFA4 PSPC1 DNAL1 BEND3 CDRT4 DPP8 HYI KIF14 CDC20B LDHAL6B TCL1A B3GNT2 OLFML3 H2BC4 GMCL2 VANGL2 KLRC4 NOG NTAN1 MMP23B RNF182
ZNF780B PROS1 NR2F1 ZNF197 SFTPB YJEFN3 PCDHB15 CNOT6 TMEM150A HSFX2 TSHZ1 CEMIP SLC35E3 CYP2A6 FCAR OR8D2 SGCD ANKRD1 NSUN5P1 CTH PRRC2C RAB27A NNT-AS1 MRI1 GTF2H3
SSTR3 UNC50 NDUFA9 LPAR5 GPR84 C2CD5 CDC42 LINC00628 POMP SPMIP11 RAB28 CLC CATR1 ZNF362 EIF2A HCG27 TMEM161A LTO1 ALAS2 TATDN2 PADI2 RABGGTB MYBBP1A PCP4 RPS4XP6
GUCY1A2 NAA15 CPA4 SNW1 BEND6 DNAJC16 UBQLN1 RASGRF2 PRPSAP1 TNFSF13 PYCARD PRSS50 COMMD9 TBC1D23 PPP2R3B NOLC1 BMS1P1 COQ10A PRSS3P2 PROK1 H2AC16
